Organism: Homo sapiens
Source: Harmonizome dataset Carcinogenome Chemical Perturbation Carcinogenicity Signatures
Set type: small molecule perturbation
Association: gene-small molecule perturbation associations by differential expression of gene following small molecule perturbation
Measurement: gene expression by L1000 assay

Increased expression (36):
PPARG MYLK HERC6 LCN2 SLC5A6 P4HTM SQOR TIAM1 STK10 STIMATE ATP11B SSBP2 KIF5C GPATCH8 RRS1 PFKL PTPN6 PILRB SOCS2 TTK HOOK2 BAX FASTKD5 CHEK2 GBE1
DOCK2 ANKRD27 SYNE2 IKZF1 HMG20A SAP25 UBXN8 GCA PRR15L WDR43 DCUN1D4

Decreased expression (44):
- GNAS (GNAS complex locus)
- LAP3 (leucine aminopeptidase 3)
- CCNB1 (cyclin B1)
- PLK1 (polo like kinase 1)
- C2CD5 (C2 calcium dependent domain containing 5)
- TUBB6 (tubulin beta 6 class V)
- TARBP1 (tRNA guanosine 2 -O-methyltransferase TARBP1)
- IARS2 (isoleucyl-tRNA synthetase 2, mitochondrial)
- CHMP4B (charged multivesicular body protein 4B)
- DHRS7 (dehydrogenase/reductase 7)
- LOC124907782 (dual specificity protein phosphatase 22)
- CHIC2 (cysteine rich hydrophobic domain 2)
- TLCD3A (TLC domain containing 3A)
- DERA (deoxyribose-phosphate aldolase)
- OXA1L (OXA1L mitochondrial inner membrane insertase)
- GRWD1 (glutamate rich WD repeat containing 1)
- PIK3C2A (phosphatidylinositol-4-phosphate 3-kinase catalytic subunit type 2 alpha)
- RDH16 (retinol dehydrogenase 16)
- PABPC3 (poly(A) binding protein cytoplasmic 3)
- NPDC1 (neural proliferation, differentiation and control 1)
- NEUROD6 (neuronal differentiation 6)
- COXFA4 (cytochrome c oxidase associated subunit FA4)
- AMZ2 (archaelysin family metallopeptidase 2)
- RFC2 (replication factor C subunit 2)
- AARS1 (alanyl-tRNA synthetase 1)
- GCNT2 (glucosaminyl (N-acetyl) transferase 2 (I blood group))
- RLIM (ring finger protein, LIM domain interacting)
- LHX6 (LIM homeobox 6)
- PZP (PZP alpha-2-macroglobulin like)
- GYS2 (glycogen synthase 2)
- REEP5 (receptor accessory protein 5)
- CETP (cholesteryl ester transfer protein)
- ASPN (asporin)
- ST8SIA1 (ST8 alpha-N-acetyl-neuraminide alpha-2,8-sialyltransferase 1)
- DUSP21 (dual specificity phosphatase 21)
- CXXC4 (CXXC finger protein 4)
- PABPC1 (poly(A) binding protein cytoplasmic 1)
- SHTN1 (shootin 1)
- CSF1R (colony stimulating factor 1 receptor)
- IQSEC2 (IQ motif and Sec7 domain ArfGEF 2)
- HGFAC (HGF activator)
- RMDN3 (regulator of microtubule dynamics 3)
- NUDT18 (nudix hydrolase 18)
- CACNA1F (calcium voltage-gated channel subunit alpha1 F)

Gene list: CRCGN011_HEPG2_24H:A22
phthalic anhydride 4.97 um perturbation at 24 h in HEPG2 (Carcinogenome)
